Organism: Homo sapiens
Source: Enrichr library Old CMAP
Set type: genes differentially expressed after treatment with a drug or compound
Resource: http://www.broadinstitute.org/cmap/

Up-regulated or higher (100):
- ADAM8 (ADAM metallopeptidase domain 8)
- AGR2 (anterior gradient 2, protein disulphide isomerase family member)
- ANG (angiogenin)
- ARFGAP3 (ARF GTPase activating protein 3)
- ARMCX2 (armadillo repeat containing X-linked 2)
- ARMCX3 (armadillo repeat containing X-linked 3)
- ATG13 (autophagy related 13)
- BCAT1 (branched chain amino acid transaminase 1)
- BET1 (Bet1 golgi vesicular membrane trafficking protein)
- BMP8B (bone morphogenetic protein 8b)
- CDC6 (cell division cycle 6)
- CEACAM3 (CEA cell adhesion molecule 3)
- CEP135 (centrosomal protein 135)
- CFAP410 (cilia and flagella associated protein 410)
- CHAC1 (ChaC glutathione specific gamma-glutamylcyclotransferase 1)
- CHRNB1 (cholinergic receptor nicotinic beta 1 subunit)
- CRMP1 (collapsin response mediator protein 1)
- DCTN1 (dynactin subunit 1)
- DDIT3 (DNA damage inducible transcript 3)
- DDIT4 (DNA damage inducible transcript 4)
- DNAJB9 (DnaJ heat shock protein family (Hsp40) member B9)
- DNAJC12 (DnaJ heat shock protein family (Hsp40) member C12)
- DNAJC3 (DnaJ heat shock protein family (Hsp40) member C3)
- EAF2 (ELL associated factor 2)
- EDEM2 (ER degradation enhancing alpha-mannosidase like protein 2)
- EGR3 (early growth response 3)
- ERO1B (endoplasmic reticulum oxidoreductase 1 beta)
- FICD (FIC domain protein adenylyltransferase)
- FKBP11 (FKBP prolyl isomerase 11)
- FKBP14 (FKBP prolyl isomerase 14)
- FLJ42627 (uncharacterized LOC645644)
- FNDC3A (fibronectin type III domain containing 3A)
- GFPT1 (glutamine--fructose-6-phosphate transaminase 1)
- GJA4 (gap junction protein alpha 4)
- GLRX (glutaredoxin)
- GMPPA (GDP-mannose pyrophosphorylase A)
- GNG3 (G protein subunit gamma 3)
- HDC (histidine decarboxylase)
- HERPUD1 (homocysteine inducible ER protein with ubiquitin like domain 1)
- HLCS (holocarboxylase synthetase)
- HOXA1 (homeobox A1)
- HSPA13 (heat shock protein family A (Hsp70) member 13)
- HYOU1 (hypoxia up-regulated 1)
- ICA1 (islet cell autoantigen 1)
- IL21R (interleukin 21 receptor)
- INHBE (inhibin subunit beta E)
- IQCK (IQ motif containing K)
- ISG20 (interferon stimulated exonuclease gene 20)
- ITGB6 (integrin subunit beta 6)
- KIZ (kizuna centrosomal protein)
- KRT16 (keratin 16)
- LINC02249 (long independently transcribed non-coding RNA 2249)
- LOC100289109
- LOC390940
- LZTFL1 (leucine zipper transcription factor like 1)
- MANF (mesencephalic astrocyte derived neurotrophic factor)
- MBNL2 (muscleblind like splicing regulator 2)
- MGAT2 (alpha-1,6-mannosyl-glycoprotein 2-beta-N-acetylglucosaminyltransferase)
- MGC5566
- MPL (MPL proto-oncogene, thrombopoietin receptor)
- MTUS2 (microtubule associated scaffold protein 2)
- NR4A2 (nuclear receptor subfamily 4 group A member 2)
- NUCB2 (nucleobindin 2)
- NUPR1 (nuclear protein 1, transcriptional regulator)
- PDIA4 (protein disulfide isomerase family A member 4)
- PGM3 (phosphoglucomutase 3)
- PLCH2 (phospholipase C eta 2)
- POPDC3 (popeye domain cAMP effector 3)
- PRSS16 (serine protease 16)
- RHOQ (ras homolog family member Q)
- RNASE4 (ribonuclease A family member 4)
- RRBP1 (ribosome binding protein 1)
- SARM1 (sterile alpha and TIR motif containing 1)
- SDF2L1 (stromal cell derived factor 2 like 1)
- SEC24D (SEC24 homolog D, COPII component)
- SERP1 (stress associated endoplasmic reticulum protein 1)
- SH3BP2 (SH3 domain binding protein 2)
- SLC1A4 (solute carrier family 1 member 4)
- SLC33A1 (solute carrier family 33 member 1)
- SLC7A11 (solute carrier family 7 member 11)
- SLCO2A1 (solute carrier organic anion transporter family member 2A1)
- SRPRA (SRP receptor subunit alpha)
- STARD5 (StAR related lipid transfer domain containing 5)
- TASL (TLR adaptor interacting with endolysosomal SLC15A4)
- TBC1D8B (TBC1 domain family member 8B)
- TES (testin LIM domain protein)
- TGM2 (transglutaminase 2)
- TMEM39A (transmembrane protein 39A)
- TMEM45A (transmembrane protein 45A)
- TMPRSS4 (transmembrane serine protease 4)
- TRIM2 (tripartite motif containing 2)
- TTLL7 (tubulin tyrosine ligase like 7)
- TXNIP (thioredoxin interacting protein)
- ULBP2 (UL16 binding protein 2)
- VEGFA (vascular endothelial growth factor A)
- VLDLR (very low density lipoprotein receptor)
- WIPI1 (WD repeat domain, phosphoinositide interacting 1)
- XPNPEP1 (X-prolyl aminopeptidase 1)
- ZFP64 (ZFP64 zinc finger protein)
- ZNF165 (zinc finger protein 165)

Down-regulated or lower (100):
A2M, ACADS, ACBD4, ACYP1, AKAP12, ALDH1A3, ALS2CL, AP1S1, ARHGAP45, ARHGEF17, ARMC6, BAX, BICDL1, BMP4, BRINP3, CABYR, CACNA1H, CCDC85C, CCNO, CDKN2AIP, CIC, CLCF1, CRIP1, CRYBG1, CTSF,
CYP26A1, DDX51, DNAJC28, DNM1, DYSF, EFNA3, EMSY, EPPK1, EVPL, FAABTP, FBXL2, FBXL7, FGF13, FHOD1, FMOD, FOXI1, GABRB2, GALNT12, GPR19, GRAMD1C, GUCY1B2, HIRA, HNRNPA3P1, HOXA4, HSD17B14,
HSPA2, HTR1E, IFI35, IFI6, IFIT1, IFIT5, IL1RAPL2, IRF9, ITPKB, KCNN1, KCNS3, LHX1, LMNB1, LMO2, LOC100287590, MAP3K20, MAST3, MRPL41, NPFFR1, OAS3, PCDHB13, PDE8B, PER3, PGBD5, PITX2,
PLEKHF1, RAC3, RGS2, RNF39, RPS6KA1, SALL2, SCN1B, SERPINF1, SLIT2, SNTA1, SPATA2L, ST3GAL5, STMN3, SUV39H2, TMC7, TPST2, TRAF5, TRIM45, UNC93B1, ZIC3, ZNF34, ZNF532, ZNF701, ZNF74, ZNF76

Set: ciclosporin-4411
